Organism: Homo sapiens
Source: CM4AI KOLF21J CRISPRi Gene Perturbation Atlas, Harmonizome

Up-regulated genes (269):
A1CF, ACKR5, ACSM5, ADAD1, ADAM20, ADAMTSL2, ADGRE3, ADIRF, AKNAD1, AKR1C1, ALPG, APOA2, ARG1, ART1, ASB8, ASCL1, ATXN2L, BLNK, BRINP1, BSND, BTBD19, C15orf62, C1GALT1C1L, C1orf185, C6orf58,
CA9, CACNG3, CAMK2B, CARD6, CCDC83, CCN3, CCNA1, CCR10, CD164L2, CD84, CD96, CFAP107, CHTF8, CIMAP1A, CIST1, CKM, CLC, CLEC2A, CLEC4G, CLIC5, CLYBL, CMTM2, CNTD1, CNTF, COX7A1,
CPB1, CPHXL, CRHR1, CRLF2, CSAG3, CSMD3, CSTL1, CTXND1, CX3CL1, CXCL16, CXCR6, CYP26A1, DAW1, DEFB134, DNAI2, DNAJC3, DUSP26, DUSP8, DYDC1, EBF4, EEIG1, EFHC1, EOMES, EPX, ERICH6B,
EVPL, EYA4, FADS6, FAM161B, FAM178B, FBXL12, FER1L5, FETUB, FGF18, FOXI2, FSCN3, FXYD3, GAB3, GATA1, GBA1, GDF6, GFRA3, GGACT, GJD2, GK3, GLIS1, GMNC, GNA15, GOLGA8H, GOLGA8M,
GOLGA8T, GPI, GPR26, GPRC5D, GUCY1A1, GUCY2D, H3C2, HAPLN2, HBQ1, HHEX, HIBADH, HLA-DOB, HLF, HMX3, HTR4, IL31RA, IRX1, ITGB1BP2, ITK, KANK4, KASH5, KCNJ8, KCNRG, KCNS2, KIRREL2,
KIZ, KLB, KLF5, KYNU, LAMB4, LECT2, LEFTY2, LENEP, LGALS2, LGALS7B, LOC124905976, LOC124909439, LOXHD1, LRRC15, LRRC46, MAMLD1, MAP3K19, MAP3K8, MARCHF10, MC5R, MCAT, MCOLN3, MIEF2, MIMS2, MMAA,
MOS, MRLN, MROH5, MTTP, MYOM2, NDNF, NECAB2, NLRP2, NLRP9, NME8, NOTCH2NLB, NPIPA9, NPIPB7, OOSP3, OR13A1, OR1A1, OR2A25, OR52E5, OR5P3, OR6B1, OR7C1, OR8D4, P2RY14, PABPC1L2A, PAGE4,
PAN3, PCDHA13, PCDHA2, PCDHB4, PCDHGA12, PENK, PFKFB1, PHACTR3, PIGO, PIWIL1, PLA2G10, PLA2G5, PLIN4, POLR2M, POTEI, PRB1, PRDM16, PROZ, PRPF6, PRR4, PRSS27, PTAFR, PTCRA, PTPRN2, QPCT,
QRSL1, RAB11B, RABGAP1L, RABL6, RAMP1, RFPL2, RGS14, RPL3, RSPH1, RTL1, SCD5, SCN8A, SCRG1, SCUBE3, SEL1L2, SERPINE1, SFRP5, SFTPD, SHCBP1L, SLC15A5, SLC16A6, SLC22A13, SLC38A3, SLC40A1, SLC4A1,
SLC5A4, SLC60A1, SLC6A12, SMIM38, SOWAHB, SOX18, SPINK4, SPINK6, SPINK7, SPOCK2, SRPX2, STAMBPL1, STAT5A, STKLD1, STMND1, SULT1C4, SYPL2, TBPL2, TEX13D, TLR7, TMEM235, TMEM88, TMEM8B, TMEM94, TMPRSS6,
TNFSF4, TNPO1, TRIM55, TRPV6, UBR7, ULBP1, UNCX, USH1G, VAX2, VENTX, VSIG2, VWA3B, VWC2L, WFDC1, ZBTB47, ZC3H12D, ZFAND5, ZNF185, ZNF496

Silenced gene: ATXN2
